Set: interleukin-2_mouse_Cytotoxic T cell line_GDS3222_ligand:216
Species: Mus musculus
Database: Enrichr library Ligand Perturbations from GEO
Study: GDS3222
Set type: genes differentially expressed after treatment with a ligand
Resource: http://www.ncbi.nlm.nih.gov/geo/

Up-regulated or higher (418):
Rrm2 Cct6a Cct7 Tnfrsf11b Magt1 Kpna2 Prdx3 Srsf9 Psmd14 Csde1 Etfb Elob Gvin1 Rbmxl1 Ppa1 Anxa8 Pfn1 Phf10 Ppp1cc Vdac2 Cyc1 Vps35 Nop56 Psmd6 Gpd2
Ybx3 Actr3b Gm13363 Hnrnpab Alyref2 Afp Atp5mc1 Lat Bsg Nars1 Atp5mf Clnk Prim1 Paics Ube2s Mogs Nup62 Banf1 Mdh1 Psma7 Emp3 Ran Fen1 Pdcd5 D17H6S56E-5
Psma4 Uba2 Mcm2 Nabp1 Ndufa5 Cdk6 Edem1 Chchd4 Cox6a1 Psma2 Shcbp1 Atf4 Pnma5 Hnrnpk Tuba1c Ccna2 Mcm5 Atp5me Nucks1 Psmb5 Hpf1 Cmas Degs1 Psat1 Tmx1
Timm23 Laptm4a 2700079J08Rik Wnk1 Gorasp2 Wdr1 Tuba1a Psmb3 Lrrc59 Cycs Cope Irf8 Lilrb4a Fbxo5 Hsp90b1 Ppp1ca Ssrp1 Ddit4 Padi2 Cd55 Ssr2 Arln Ifi30 Nup85 Mthfd2
Rrm1 Micos10 Crisp1 Cct2 Ctsg Ostc Tnfrsf9 Atp5mc3 Slc2a1 Sub1 Sar1b Sfr1 Mrfap1 Prmt1 Ahcy Gpr87 Mdh2 Ndufa12 Ranbp1 Brinp3 Tcp1 Impdh2 Pebp1 Hint1 Psmd8
Chsy1 Spcs2 Pilrb1 Gcsh Fbl Cst7 Rbbp7 Uso1 Emilin2 Cox7a2 Sap18b Dhx15 Fth1 Cndp2 Serinc1 Tnfrsf18 Hmgb1 Smc4 Nop10 Chchd1 Dnajb11 Polr2k Psme2 Bhlhe40 GM19558
Morf4l2 Sec23b Bzw1 Rhox2a Hopx Atp5pf Lbr Cox17 Eif4a1 Hsp90aa1 Sqle Qprt Atp5f1d Slc35b1 Spp1 Lta Pdia6 Qdpr Copa Gm2710 Bnip3 Slbp Cacybp Csn2 Pclaf
Grpel1 Basp1 Il2ra E430024C06RIK Tubg1 Cdc123 GM19420 Rras2 Fkbp1a Tmem119 Dek Nts Med28 LOC665506 Ptma Ly6a Pfkp Srp72 Erh Acsl5 H2bc13 Romo1 Hk2 Emg1 Cse1l
Tubb6 Dnajc9 Spcs1 Timm17a LOC100503721 Cbfb Cdk2ap1 Polr1d Lcp1 Oat Psmb7 Birc5 Lrpap1 Tubb5 Itga6 Vti1b Sec61a1 Syngr2 Ccnd2 Rhoq Gm10221 Gpx1 Nkg7 Ubc Rad51
Aco2 Tmed10 Cks1b Psmc3 Anapc5 Dctpp1 Mob1a Tmed9 Atp6ap2 Stard4 Hspa5 Serp1 Rpn1 Fdps Efhd2 Usp1 Mcm4 Mcm7 Speer1h Ier3 Clic1 Ube2c Rhox5 RAB1 Phgdh
Ppp2ca Lrrc8c Adnp Nhp2 Pno1 1200015M12Rik Mcm6 Hnrnpu Gmnn Tspan13 Ccnb2 Cops4 Gm11847 Id2 Aqp9 LOC381765 Ndufa2 Creld2 Aimp2 Psma3 G3bp2 Gm19579 Ndufc2 Tipin Mrps18c
Nudcd2 Vcp Pgam1 Ap2m1 Calm2 Tmem165 Usp39 Snrpd2 Avil Eif4e3 Selenos Scd2 Hspd1 Rtraf H2az1 Srp54a Gps1 Hax1 BC031181 Vamp8 Slc44a2 Stmn1 Manf Gm7334 Ash2l
Cops6 Sec11c Pdia3 Xpo1 Canx Hmgb1l Uqcrb Ppia Cnbp Nme2 Csn1s1 Elovl4 Ywhah Tpi1 Ssr3 Hspa8 Clptm1l Pomp Lgals3 Sdhb Ampd2 Zbtb32 Tuba1b Ptges3 Spcs3
Pycr1 Ccz1 Rheb Jpt1 Pkm Hat1 Hnrnpf Cish Ost4 Lsm3 Arf1 Lonp1 Ddost Calm1 Pcna Rars1 Rfc3 Selenok Cnih1 H3f3b Oaz1-ps Mrpl12 H2ac23 Procr Prdx5
Sumo2 Csn3 Capza1 Polr2l Gm6788 Tuba4a Atp6v0e Tma7 P4hb Atp5mk Hsd17b12 Fam98b Ccng1 Havcr2 Lyar Eif5a Tceal9 LOC100504949 Rchy1 Cks2 Polr2b Arpc3 Ifitm2 Mad2l1 Odc1
Rac1 Gpx8 Dynll1 Srp9 Cdk1 Fkbp2 Bud31 Pin1 Calr Batf3 Set Ghitm Psmd12 Ppib Tk1 Nup88 Rpn2 Epas1 Utp3 Rpia Pbk Calu Rpa1 Pecam1 Mgat2
Vbp1 Il2rb Ltb4r1 Akr1c12 Ldha Mrps17 3930401B19Rik Gadd45g Tmed2 Srp19 Npm1 Snrnp27 Edem2 Eomes Anp32b Fam20a Mki67 Tmem248

Down-regulated or lower (182):
Zfas1, 2410006H16Rik, 9630010G10Rik, Coxfa4l3, Abracl, Actg1, Actr3, Anxa1, Atp5pd, Atp6v0d1, AW112010, BC094435, Btf3, Btg1, Cd37, Cd52, Cd53, Cdc42ep3, Cnn2, Cox4i1, Cox7a2l, Ctla2a, Ctla2b, Ctsw, Dazap2,
Dennd4c, Eef1b2, Eef2, Eif1, Eif3e, Eif3f, Eif3i, Epsti1, Ero1a, Fau, Fcer1g, Rps18-ps6, Gm10268, Gm10335, Gm10709, Gm12191, Gm12508, Rpl37rt, Gm3150, Gm5805, Gm6402, Gm8225, Grina, Gstm1, Gyg1,
Gzma, Gzmd, Gzmf, Gzmg, Gzmk, H2-D1, H2-L, H2-Q7, H2-T23, Haus8, Ifitm3, Itgax, Itm2b, Jdp2, Jund, Kars1, Lax1, Lgals1, LOC100044627, LOC100048552, LOC100503055, LOC630855, Ly6c1, Ly6e, Macroh2a1,
Mknk2, Mt1, Mt2, Myl6, Ncf4, Ndufs2, Nherf1, Npc2, Pcbp2, Pglyrp1, Gpi1, Plac8, Plcg2, Pld3, Ppm1g, Ptprc, Rac2, Rgs1, Rpl10, Rpl10a, Rpl11, Rpl13, Rpl13a, Rpl14, Rpl17,
Rpl17-ps10, Rpl18, Rpl18a, Rpl19, Rpl22, Rpl22l1, Rpl23, Rpl23a, Rpl26, Rpl27, Rpl27a, Rpl28, Rpl3, Rpl31-ps12, Rpl31-ps17, Rpl32, Rpl34, Rpl35a, Rpl36, Rpl36a, Rpl36al, Rpl37a, Rpl38, Rpl39, Rpl4,
Rpl41, Rpl7, Rpl7a, Rpl9, Rplp0, Rplp1, Rplp2, Rps10, Rps11, Rps12-ps24, Rps13, Rps14, Rps15, Rps15a, Rps16-ps2, Rps17, Rps2, Rps21, Rps23, Rps24, Rps25, Rps27a, Rps27rt, Rps28, Rps29,
Rps3a1, Rps4x, Rps5, Rps6-ps4, Rps6ka1, Rps7, Rps8, Rpsa, S100a10, S100a4, S100a6, Saraf, Sash3, Selenop, Selplg, Sema4a, Sh3bgrl3, Shisa5, Snhg8, Snrpe, Sqstm1, Stk17b, Sytl2, Tagln2, Tbc1d10c,
Tbca, Trgv3, Tmsb10, Tmsb15a, Tmsb4x, Uba52, Vim
